Gene set: tretinoin-849
Species: Homo sapiens
Database: Harmonizome dataset CMAP Signatures of Differentially Expressed Genes for Small Molecules
Set type: small molecule perturbation
Association: gene-small molecule associations by differential expression of gene following small molecule perturbation
Measurement: gene expression by microarray

Increased expression (99):
- SLC22A5 (solute carrier family 22 member 5)
- MID1IP1 (MID1 interacting protein 1)
- CCNO (cyclin O)
- ARTN (artemin)
- PSME4 (proteasome activator subunit 4)
- BTG2 (BTG anti-proliferation factor 2)
- GPRC5B (G protein-coupled receptor class C group 5 member B)
- MICAL2 (microtubule associated monooxygenase, calponin and LIM domain containing 2)
- RNASEL (ribonuclease L)
- LOXL1 (lysyl oxidase like 1)
- KAZN (kazrin, periplakin interacting protein)
- MAB21L4 (mab-21 like 4)
- CRISPLD2 (cysteine rich secretory protein LCCL domain containing 2)
- ALDH1A3 (aldehyde dehydrogenase 1 family member A3)
- TSKU (tsukushi, small leucine rich proteoglycan)
- DUSP4 (dual specificity phosphatase 4)
- GDPD5 (glycerophosphodiester phosphodiesterase domain containing 5)
- TRIM31 (tripartite motif containing 31)
- SERPINA3 (serpin family A member 3)
- BICRA (BRD4 interacting chromatin remodeling complex associated protein)
- FIRRM (FIGNL1 interacting regulator of recombination and mitosis)
- LIG3 (DNA ligase 3)
- RGS16 (regulator of G protein signaling 16)
- DOP1B (DOP1 leucine zipper like protein B)
- DLK2 (delta like non-canonical Notch ligand 2)
- CLMN (calmin)
- SCNN1A (sodium channel epithelial 1 subunit alpha)
- TMPRSS4 (transmembrane serine protease 4)
- PTGES (prostaglandin E synthase)
- CBLB (Cbl proto-oncogene B)
- CYP26B1 (cytochrome P450 family 26 subfamily B member 1)
- PADI3 (peptidyl arginine deiminase 3)
- ST3GAL4 (ST3 beta-galactoside alpha-2,3-sialyltransferase 4)
- RAP1GAP (RAP1 GTPase activating protein)
- RFTN1 (raftlin, lipid raft linker 1)
- HOXA1 (homeobox A1)
- SSPN (sarcospan)
- ITPR1 (inositol 1,4,5-trisphosphate receptor type 1)
- SLC4A8 (solute carrier family 4 member 8)
- IGFBP3 (insulin like growth factor binding protein 3)
- TSC22D3 (TSC22 domain family member 3)
- SOX9 (SRY-box transcription factor 9)
- CRY2 (cryptochrome circadian regulator 2)
- EPAS1 (endothelial PAS domain protein 1)
- CSTA (cystatin A)
- DLX2 (distal-less homeobox 2)
- NAV2 (neuron navigator 2)
- TMT1A (thiol methyltransferase 1A)
- HOXA4 (homeobox A4)
- SLC22A4 (solute carrier family 22 member 4)
- SMAD3 (SMAD family member 3)
- TGFBI (transforming growth factor beta induced)
- AKAP7 (A-kinase anchoring protein 7)
- PRR5 (proline rich 5)
- FAM174B (family with sequence similarity 174 member B)
- ALS2CL (ALS2 C-terminal like)
- PRMT2IP (PRMT2 interacting protein)
- SERPINA5 (serpin family A member 5)
- HLA-G (major histocompatibility complex, class I, G)
- BDKRB2 (bradykinin receptor B2)
- EPB41L1 (erythrocyte membrane protein band 4.1 like 1)
- P2RY2 (purinergic receptor P2Y2)
- ZNF710 (zinc finger protein 710)
- SERPINF1 (serpin family F member 1)
- TAP1 (transporter 1, ATP binding cassette subfamily B member)
- CYP26A1 (cytochrome P450 family 26 subfamily A member 1)
- KRT13 (keratin 13)
- IRF1 (interferon regulatory factor 1)
- PTGS1 (prostaglandin-endoperoxide synthase 1)
- SLC35C1 (solute carrier family 35 member C1)
- ZKSCAN1 (zinc finger with KRAB and SCAN domains 1)
- TNFAIP2 (TNF alpha induced protein 2)
- HOXB2 (homeobox B2)
- OPN3 (opsin 3)
- SNAPC2 (small nuclear RNA activating complex polypeptide 2)
- LIMCH1 (LIM and calponin homology domains 1)
- PLA2G10 (phospholipase A2 group X)
- AAK1 (AP2 associated kinase 1)
- DHRS2 (dehydrogenase/reductase 2)
- SGPP1 (sphingosine-1-phosphate phosphatase 1)
- CDH5 (cadherin 5)
- SIK1 (salt inducible kinase 1)
- SAT1 (spermidine/spermine N1-acetyltransferase 1)
- DHRS3 (dehydrogenase/reductase 3)
- PHLDA1 (pleckstrin homology like domain family A member 1)
- BCL3 (BCL3 transcription coactivator)
- TMPRSS2 (transmembrane serine protease 2)
- SKAP2 (src kinase associated phosphoprotein 2)
- HOXA5 (homeobox A5)
- ATP1B1 (ATPase Na+/K+ transporting subunit beta 1)
- DEGS1 (delta 4-desaturase, sphingolipid 1)
- ELF3 (E74 like ETS transcription factor 3)
- FXYD3 (FXYD domain containing ion transport regulator 3)
- PDCD4 (programmed cell death 4)
- ID1 (inhibitor of DNA binding 1)
- PFKFB3 (6-phosphofructo-2-kinase/fructose-2,6-biphosphatase 3)
- HHEX (hematopoietically expressed homeobox)
- HOXC13 (homeobox C13)
- FZD5 (frizzled class receptor 5)

Decreased expression (98):
IGSF3, XYLT2, KDM5C, TUBA3D, ZBTB22, SOX12, SCN1B, ARID5B, LOC202181, NMU, PLPP3, BMP4, ZNF532, SLC12A5, PLEKHB1, CUEDC1, C3orf52, DCAF16, ARHGEF17, MISP, TUBA3C, SLC9A2, FZD4, ENPEP, NUAK1,
FOSL1, TFAP4, TRAF5, DYRK3, ZNF268, BFSP1, SPSB1, SPATA1, MTSS2, MED15, GNAZ, SREK1IP1, RNF170, ZNF675, MAST3, MXD3, H3C2, EXOC5, FANCC, NPY5R, ALG12, MTA2, GPR27, RHBG, ALPK1,
PDE6B, SOWAHC, CCZ1B, PMP22, CALHM2, ITGA5, CRIM1, RNF19A, HLA-J, WWC2, VGF, RNF2, POTEKP, ITPKB, ZNF571, CLSPN, TIGD6, SCUBE2, BAHCC1, PDE6C, NPY1R, PAQR4, SEMA4A, GPATCH2L, SCML2,
BRINP3, ABCA11P, FGF23, GTPBP2, EGR3, GUCY1B2, MANSC1, H2AC13, H3C8, DNAL4, FA2H, CDC42SE1, DIP2A, KIAA0319L, IRF2BP1, MYLIP, TCTN2, SGK1, GNA14, VASH1, TNS2, RAPGEFL1, TMEM212
